# Ranolazine_NCI-H2122

Organism: Homo sapiens
Source: Harmonizome dataset Tahoe Therapeutics Tahoe 100M Perturbation Atlas
Set type: drug perturbation
Association: gene-drug perturbation associations by differential expression of gene following drug perturbation
Measurement: gene expression by RNA-seq

Ranolazine perturbation in NCI-H2122 cell line (Tahoe Therapeutics)

Increased expression (100):
- PDE4D (phosphodiesterase 4D)
- FN1 (fibronectin 1)
- GAPDH (glyceraldehyde-3-phosphate dehydrogenase)
- NDRG1 (N-myc downstream regulated 1)
- VIM (vimentin)
- RIGI (RNA sensor RIG-I)
- ITGA2 (integrin subunit alpha 2)
- PHLDB2 (pleckstrin homology like domain family B member 2)
- IGF2 (insulin like growth factor 2)
- ERRFI1 (ERBB receptor feedback inhibitor 1)
- MAST4 (microtubule associated serine/threonine kinase family member 4)
- PABPC1 (poly(A) binding protein cytoplasmic 1)
- ROBO2 (roundabout guidance receptor 2)
- EGFR (epidermal growth factor receptor)
- PDE10A (phosphodiesterase 10A)
- ATP2C2 (ATPase secretory pathway Ca2+ transporting 2)
- KYNU (kynureninase)
- LDHA (lactate dehydrogenase A)
- MYO1E (myosin IE)
- UGCG (UDP-glucose ceramide glucosyltransferase)
- CXCL8 (C-X-C motif chemokine ligand 8)
- MT2A (metallothionein 2A)
- BZW1 (basic leucine zipper and W2 domains 1)
- TMOD3 (tropomodulin 3)
- GRAMD1B (GRAM domain containing 1B)
- ATP2B4 (ATPase plasma membrane Ca2+ transporting 4)
- PRRC2C (proline rich coiled-coil 2C)
- TACC2 (transforming acidic coiled-coil containing protein 2)
- TANC2 (tetratricopeptide repeat, ankyrin repeat and coiled-coil containing 2)
- ZFAND3 (zinc finger AN1-type containing 3)
- BRWD1 (bromodomain and WD repeat domain containing 1)
- SAMD4A (sterile alpha motif domain containing 4A)
- HMGA2 (high mobility group AT-hook 2)
- ZFP36L1 (ZFP36 like 1 zinc finger CCCH-type)
- ALCAM (activated leukocyte cell adhesion molecule)
- PELI1 (pellino E3 ubiquitin protein ligase 1)
- ANKRD12 (ankyrin repeat domain 12)
- MYOF (myoferlin)
- IMMP2L (inner mitochondrial membrane peptidase subunit 2)
- ZKSCAN1 (zinc finger with KRAB and SCAN domains 1)
- GNPDA1 (glucosamine-6-phosphate deaminase 1)
- ESYT2 (extended synaptotagmin 2)
- SFTPA2 (surfactant protein A2)
- MYO10 (myosin X)
- PLOD2 (procollagen-lysine,2-oxoglutarate 5-dioxygenase 2)
- ANO6 (anoctamin 6)
- GBE1 (1,4-alpha-glucan branching enzyme 1)
- AREG (amphiregulin)
- SMYD3 (SET and MYND domain containing 3)
- CRIM1 (cysteine rich transmembrane BMP regulator 1)
- PRKG1 (protein kinase cGMP-dependent 1)
- SIPA1L3 (signal induced proliferation associated 1 like 3)
- F3 (coagulation factor III, tissue factor)
- EXT1 (exostosin glycosyltransferase 1)
- ZNF292 (zinc finger protein 292)
- ACTG1 (actin gamma 1)
- DDX60 (DExD/H-box helicase 60)
- GPHN (gephyrin)
- ASCC3 (activating signal cointegrator 1 complex subunit 3)
- SERPINE1 (serpin family E member 1)
- LAMA4 (laminin subunit alpha 4)
- ZBTB20 (zinc finger and BTB domain containing 20)
- PARD3 (par-3 family cell polarity regulator)
- TBL1XR1 (TBL1X/Y related 1)
- MYCBP2 (MYC binding protein 2)
- FLNB (filamin B)
- RFX7 (regulatory factor X7)
- RTN4 (reticulon 4)
- DCBLD2 (discoidin, CUB and LCCL domain containing 2)
- ATXN1 (ataxin 1)
- HLA-B (major histocompatibility complex, class I, B)
- AHNAK (AHNAK nucleoprotein)
- SLC39A8 (solute carrier family 39 member 8)
- GALNT2 (polypeptide N-acetylgalactosaminyltransferase 2)
- ATP1B1 (ATPase Na+/K+ transporting subunit beta 1)
- PPIG (peptidylprolyl isomerase G)
- MYO9A (myosin IXA)
- INHBA (inhibin subunit beta A)
- OXR1 (oxidation resistance 1)
- MORC3 (MORC family CW-type zinc finger 3)
- FOXO3 (forkhead box O3)
- N4BP2L2 (NEDD4 binding protein 2 like 2)
- P4HA1 (prolyl 4-hydroxylase subunit alpha 1)
- LAMC1 (laminin subunit gamma 1)
- ZCCHC7 (zinc finger CCHC-type containing 7)
- ARHGAP5 (Rho GTPase activating protein 5)
- IGF2BP2 (insulin like growth factor 2 mRNA binding protein 2)
- OXSR1 (oxidative stress responsive kinase 1)
- ZC3H11A (zinc finger CCCH-type containing 11A)
- WWC1 (WW and C2 domain containing 1)
- PARP14 (poly(ADP-ribose) polymerase family member 14)
- S100A9 (S100 calcium binding protein A9)
- SEC31A (SEC31 homolog A, COPII component)
- SLC38A2 (solute carrier family 38 member 2)
- SIPA1L1 (signal induced proliferation associated 1 like 1)
- RRBP1 (ribosome binding protein 1)
- DST (dystonin)
- KCNMA1 (potassium calcium-activated channel subfamily M alpha 1)
- MPRIP (myosin phosphatase Rho interacting protein)
- SETD5 (SET domain containing 5)

Decreased expression (100):
MDM2, MUC16, MGAT5, IFIT2, LAMC2, GPCPD1, TAX1BP1, FTL, GCLC, CYP3A5, SLC38A1, TRA2A, IFIT3, GRB10, HSP90AA1, IQGAP1, ACVR1, DICER1, GPBP1L1, NPTN, DYRK1A, HSPA5, WASF2, SRPK2, CEACAM6,
SAMD9, OGA, CD2AP, HSPA9, TJP1, LGALS3, MCU, ITGB1, CEACAM5, MTDH, UBR3, CTNNA1, AFF4, SPNS2, SLC7A11, GNAS, SEMA3C, MKLN1, CNOT2, ITCH, ANKRD36C, GOLGA4, SAMD12, MARCHF6, EPS8,
UBC, RASA2, INPP4B, HSP90B1, USP34, NEBL, TCF7L2, MAN2A1, HNRNPA2B1, JUN, ATOSA, ACSL3, RICTOR, ZSWIM6, RPS29, MYO6, NCOA7, SCEL, TMEM87A, CANX, SMAD3, CEMIP, MED13L, GNA13, FAM107B,
RB1CC1, LUC7L2, AFAP1, STAT1, SEMA4B, CYP1B1, MRPS6, NEK7, SPATS2L, B4GALT5, CAPZA1, SPARC, KIF13B, NCOR1, HM13, ARID4B, INTS6, POTEF, SOD2, ERC2, PJA2, SMCHD1, SKP1, RALA, RYBP
